# BRD-K84423439

Organism: Homo sapiens
Source: Harmonizome dataset LINCS L1000 CMAP Chemical Perturbation Consensus Signatures
Set type: small molecule perturbation
Association: gene-small molecule associations by differential expression of gene following small molecule perturbation
Measurement: gene expression by L1000 assay

Increased expression (217):
BTN3A2, FOLH1B, BTN3A3, RPL37A, PLA2G12A, CT62, MAP4K5, PPIE, GBP2, MAP3K4, RPL23A, ZNF266, SLCO1B3, ZNF287, FOXA1, RPS23, CLCC1, RPS6KC1, HARS2, TMEM109, AGO1, TRIM44, PTDSS1, RDH11, FBXO7,
DDX52, DPYSL3, SRSF4, HGFAC, PPIA, MCCC1, KLC1, SYNRG, THNSL1, PRKD1, CEP192, CEP63, LPA, MAGEA11, PSME2, PTP4A2, GNPDA1, NOTCH2, DOCK4, SEPTIN7, PDE10A, YTHDC2, DPYD, LDHAL6B, TRIT1,
KAT2B, MCM3, RPS18, DPM3, FBXO22, ATMIN, LRP6, IL10, MRM2, ZNF112, HMGN4, SMCO4, DHRS1, FAM149B1, UPK1B, VPS54, RNF144A, PPP1R8, INTS7, SRR, MTMR3, RPAP3, UBE2L6, INTS8, CYP39A1,
TP53BP1, CASC3, KCNMA1, NCR1, IGF2R, FEZ2, SAYSD1, RASAL2, CSN2, C5orf15, BTN3A1, ACP2, DHX16, ZNF672, ZNF318, ZNF214, ZCCHC24, TXLNA, MAP4K3, RAC1, RPA1, DDX23, C2orf42, SV2C, ETAA1,
LRRC15, BPHL, APOOL, HPS4, OGFOD2, SLC35F5, MMRN1, ABCC10, ZNF41, PTGFR, SMARCA2, DEK, WWP2, RBM23, ACAD8, KLF3-AS1, DVL3, EDDM3A, COL14A1, FN3KRP, COLEC12, MAGEB3, ATP11B, DNAJC8, SOCS5,
FRAT1, PSMB9, DMP1, CTSF, GPX5, TRPS1, GNPTAB, VGLL3, H2BC11, LALBA, RIPOR2, NDST2, GCM2, VAMP4, BACE1, NHLRC2, TRAPPC11, PANK2, GLRA3, VKORC1, S100PBP, SIDT2, MIOS, NKX3-1, CDC42BPB,
SCARB1, PPP4R1, PURG, TBK1, ZNF813, NELFE, LANCL2, USP22, DHX57, SF3A1, CSTF2T, BRDT, TBCCD1, CCPG1, IBTK, IFT70A, BLVRA, EXT2, GFOD3P, CFH, ZNF24, GBP1, PLA2R1, CDC5L, REPIN1,
CCN5, MORC2, YJU2B, ZNF157, SEMG2, MED20, RPGRIP1L, ECM2, SLC25A20, SAGE1, TMEM134, FAM13C, SPO11, XRCC6, SOX5, DCAF8, CCDC121, ZNF302, MTERF3, SUOX, MON2, PF4V1, TCF4, LAPTM4B, CBX3,
MEPE, CFAP43, SMAD6, LCOR, IL27RA, AMIGO2, MBNL1, TMEM97, PHF14, ACOXL, SNW1, GOSR1, APH1B, NBR1, SEC22A, GRIK4, CISD1

Decreased expression (256):
RHOH, PRR34, TREM2, SLC5A5, UGT2B28, CAMK2A, OLA1, CD37, ADPRH, HSPE1, MYL9, MYO16, IER5, IFNA17, DNAJA4, BBOX1, LRP2, PIP5K1B, CFAP70, CACNG3, STARD13, DRC4, AHCY, CALB2, CA2,
SERHL2, KBTBD11, CD5, SYN1, KIF5A, APOE, VILL, RPL36, ATP5PO, CA7, SPTB, GABRA1, BICDL1, CDK6, ARHGDIG, CTSE, TSPAN32, PYCARD, ADAMTS12, EDEM2, MYCN, SIGLEC5, EZR, TTC22, HDAC11,
TRH, SULT4A1, POM121L2, GBA3, FRMD1, MOB3B, CHST5, MGAT4A, SLC10A2, LAPTM5, NEFM, TCTN2, PAMR1, KCNAB3, PLA2G10, FABP7, CETN1, MICAL1, EDA2R, NEUROD6, GRIN1, SLC17A3, GNB3, ADGRL3, MYO15B,
GATM, GNG3, ZNF816, FHL1, ICOSLG, CHRNG, AKR1B10, STMN2, PKD2L1, CAPN9, HRK, COQ10B, MT4, ADAM20, ARHGEF38, GDF9, TEX13B, ZNF335, NPAP1, DOC2A, SLC12A3, RPL38, GH1, PNMA2, ELF1,
OASL, FRY, FAR2, TEX10, ART1, KRT75, PHAF1, DNAH6, ZBTB24, SLC22A14, NEURL1, RPL14, LGALS4, FANCC, EPHA4, IMPG2, RPS25, CYBA, CNNM2, CLDN17, KRTAP5-8, ARMCX1, USPL1, SLC6A13, SMPD2,
CLDN18, SPRING1, RENBP, GH2, SNRPF, ZC3H15, SLC22A2, TMEM143, MAS1, ELANE, A2M, OMG, PDPR, AOC1, ATP2A3, EPB41, ABCB1, NR2E1, HNRNPL, FSHB, PRG3, SNCB, RNF39, PADI1, NCR2,
RNASET2, TSPO2, RAPGEF1, SSR3, ZMAT4, NPHS2, MADCAM1, SLC5A4, RB1, ABCG4, HS3ST2, ARHGEF16, OPHN1, TNIK, SLC22A6, ODAD2, TPSG1, H1-4, CCKBR, POLR2J2, TP53TG1, MOXD1, FZD4, MYO15A, TINAGL1,
MAIP1, PLEKHJ1, HPS1, MYCNOS, JAK3, PRLR, TCTN1, CHRNA10, TESC, IGBP1, RPL12, PRY, GFUS, GAP43, OR7C2, TPT1, ZCWPW1, KCNJ5, SERTAD3, ZNF394, SLC24A2, SLC2A9, CD164, GNAO1, MPO,
LIMD1, GPR52, HEYL, CAMKV, GDPD2, PLIN2, TYROBP, NME1, OBSCN, SLC17A9, GRM2, AVPR1B, USH1C, PTCH2, LMTK2, YWHAB, CDX1, GABRD, MYOZ3, RIDA, SACK1E, RPH3A, OSGEPL1, FOXN2, TAAR2,
KCNQ3, OXA1L, SLC17A7, PGF, MS4A3, POU5F1B, SNN, PHYHIP, RPL26, BEST2, LUZP4, HS6ST1, SYT2, ARPC1A, GET1, MED9, LAIR1, IFIT2, HSPA9, CCND2, APOC2, INE1, MIR124-1HG, CPNE6, RPS17,
ZC4H2, GPR75, TOMM20, KCNMB4, LMO2, DISC1
